# CPC014 VCAP 24H-gr-103-10.0

Organism: Homo sapiens
Source: Enrichr library LINCS L1000 Chem Pert
Set type: genes differentially expressed after treatment with a drug or compound
Resource: https://clue.io/

Up-regulated or higher (17):
- AASS (aminoadipate-semialdehyde synthase)
- AKT1 (AKT serine/threonine kinase 1)
- ARHGAP12 (Rho GTPase activating protein 12)
- ASAH1 (N-acylsphingosine amidohydrolase 1)
- CACNA1I (calcium voltage-gated channel subunit alpha1 I)
- CAPRIN1 (cell cycle associated protein 1)
- CDKN2D (cyclin dependent kinase inhibitor 2D)
- CEP97 (centrosomal protein 97)
- CLOCK (clock circadian regulator)
- HSP90B1 (heat shock protein 90 beta family member 1)
- IQGAP1 (IQ motif containing GTPase activating protein 1)
- MELK (maternal embryonic leucine zipper kinase)
- PPP2R5D (protein phosphatase 2 regulatory subunit B'delta)
- PTK2B (protein tyrosine kinase 2 beta)
- SMC1A (structural maintenance of chromosomes 1A)
- SYNGR3 (synaptogyrin 3)
- TMEM97 (transmembrane protein 97)

Down-regulated or lower (13):
- ZNF862 (zinc finger protein 862)
- PRKACA (protein kinase cAMP-activated catalytic subunit alpha)
- EED (embryonic ectoderm development)
- TPD52L2 (TPD52 like 2)
- FOLH1 (folate hydrolase 1)
- NOTCH1 (notch receptor 1)
- DNAJC9 (DnaJ heat shock protein family (Hsp40) member C9)
- MSH6 (mutS homolog 6)
- PTK2 (protein tyrosine kinase 2)
- ARL1 (ARF like GTPase 1)
- CDC25A (cell division cycle 25A)
- BATF (basic leucine zipper ATF-like transcription factor)
- CNOT4 (CCR4-NOT transcription complex subunit 4)
